# ARPIN

Organism: Homo sapiens
Source: CM4AI KOLF21J CRISPRi Gene Perturbation Atlas, Harmonizome

Up-regulated genes (272):
RLN1, CCDC196, PLAAT4, ANXA8, DCUN1D2, XKR3, GRIK4, BGN, SLC23A3, LRRIQ4, POLQ, CCDC18, RNASE11, MYOT, MAS1, ZNF835, PENK, SLC22A4, TMC3, LBHD1, H2BW1, GNGT2, ADAM2, CACNB4, SEC14L4,
GRK7, MROH6, LRRC38, ZNF892, SMCO3, CAMTA1, CHRFAM7A, NDUFS1, MS4A7, EXOSC8, NKPD1, METAP2, MIOX, TMEM275, CNGA4, CSTF3, XIRP2, SETDB2, CBFA2T3, EIF4E1B, RAB11FIP3, LTC4S, APOL3, KLLN, ZNF652,
XCR1, STRC, LOC124900192, CEMP1, THSD8, OR6B1, ASAH2, OSGIN1, C15orf62, GJB4, MT1HL1, ELAC1, RNASE9, ZNF441, TLR4, PTH1R, TMC2, PLAAT2, PLPP4, CYP46A1, MOV10, TBC1D10C, EOMES, RP1, MMP19,
LYPD5, TBX3, UBQLNL, PNPLA8, CPHXL, MS4A4E, RFTN1, CCDC190, SPEGNB, OXGR1, CD37, CCNB3, OR2A42, WNT11, SLTM, GOLGA1, AKAIN1, ANXA5, GPR34, SMIM38, LPO, LIMS3, VPREB3, BIN2, ADCY4,
MNX1, CACNA2D3, GATA5, GABRR3, ADAMTS9, DVL2, CLIC5, FXYD4, TBC1D10A, TBC1D24, TRIM17, KLK7, CELF6, NPB, LIPN, CST1, PTGS2, TRPM5, SYCE1L, NPHS2, RGPD4, CCDC91, ABCD2, COX6A2, S100A1,
VMA12, TPBGL, VCX3B, ABCC11, PF4V1, OR8D4, GLT6D1, BTBD10, GATA4, CCL26, GPLD1, DUT, CFAP97D1, ZNF436, LOC124903372, POU4F1, H3C3, SPNS2, SCAMP3, TMPRSS11D, ANTXR1, TP53AIP1, SLC10A5, LAX1, RFESD,
THTPA, DEPP1, TNFSF9, LPAR3, SLC26A9, SPDYE11, PTTG2, CCDC70, POTEI, SPATA46, NPFF, CASP4, IFT20, TMEM217, OLFM4, HTR3C, SHISA8, ANKFN1, APOA1, GRM6, P2RY13, FAXC, PTGS1, TAS2R46, RIBC1,
PGA5, PROX1, NAA60, ANKRD55, DND1, TBXT, BIRC3, STAB1, GGPS1, LIMS2, LOXHD1, MEGF11, ELP3, BBS10, SRPRA, TGM7, SYCP1, TMOD3, PRKACG, DNPEP, BLOC1S3, MEOX1, UBE2L5, PKP1, MYPN,
ITPR3, EPHA5, GJB1, FGF6, FSD1, TTR, CHSY3, RGS4, RNF222, OR56A5, WNT2, LY6G6D, TERB1, GOLGA8T, MMP20, GNAT3, PCDHGA3, FERRY3, KIAA1755, DUOX2, CXADR, SBNO1, ANKRD2, RASL11A, BDH2,
RTL5, GYPB, ZNF479, C11orf91, PRF1, HIPK4, MEPE, LTB4R2, B9D2, KIAA0232, ANKRD36, NFIX, PLIN1, LRRN4CL, SPATA22, NBPF8, CHMP2B, USP26, HSDL1, HAPLN1, SLCO1B3, DBX2, TMUB1, HLA-DMB, PTGER2,
PDE7B, DAB2, DDX42, ENTHD1, TEX12, GALR3, HLA-DQA1, OR7C1, HCK, SAA2, ADAM7, RRAGD, FCN3, IL18R1, CCL24, PLA2G2C, CSMD1, UTS2B, FAM167B, DEFB109B, ZNF785, DNAI2
